Gene list: GSE218580 1 V 2 FENTANYL MOUSE
Species: Mus musculus
Database: Enrichr library RummaGEO DrugPerturbations 2025
Study: GSE218580
Set type: genes differentially expressed after treatment with a drug or compound
Resource: https://rummageo.com/

Up-regulated or higher (95):
- Dcc (DCC netrin 1 receptor)
- Abcf3 (ATP-binding cassette, sub-family F member 3)
- Adissp (adipose secreted signaling protein)
- Ap1s2 (adaptor-related protein complex 1, sigma 2 subunit)
- Araf (Araf proto-oncogene, serine/threonine kinase)
- B4gat1 (beta-1,4-glucuronyltransferase 1)
- Bbs5 (Bardet-Biedl syndrome 5)
- C2cd5 (C2 calcium-dependent domain containing 5)
- Cadm1 (cell adhesion molecule 1)
- Carmil2 (capping protein regulator and myosin 1 linker 2)
- Cbarp (calcium channel, voltage-dependent, beta subunit associated regulatory protein)
- Ccdc148 (coiled-coil domain containing 148)
- Ccdc6 (coiled-coil domain containing 6)
- Cdh13 (cadherin 13)
- Celf6 (CUGBP, Elav-like family member 6)
- Cep131 (centrosomal protein 131)
- CKMT1B
- Crh (corticotropin releasing hormone)
- Ctnnd2 (catenin delta 2)
- Cul7 (cullin 7)
- Cyb561 (cytochrome b-561)
- Cyb5r1 (cytochrome b5 reductase 1)
- Dennd6b (DENN domain containing 6B)
- Dgkb (diacylglycerol kinase, beta)
- Cit (citron)
- Dlx6 (distal-less homeobox 6)
- Dync1li2 (dynein, cytoplasmic 1 light intermediate chain 2)
- Fst (follistatin)
- Gabra2 (gamma-aminobutyric acid type A receptor subunit alpha 2)
- Gap43 (growth associated protein 43)
- Gchfr (GTP cyclohydrolase I feedback regulator)
- H2ax (H2A.X variant histone)
- Hcfc1 (host cell factor C1)
- Herpud1 (homocysteine-inducible, endoplasmic reticulum stress-inducible, ubiquitin-like domain member 1)
- Hnrnpa1 (heterogeneous nuclear ribonucleoprotein A1)
- Hnrnph1 (heterogeneous nuclear ribonucleoprotein H1)
- Hs6st2 (heparan sulfate 6-O-sulfotransferase 2)
- Hsp90ab1 (heat shock protein 90 alpha (cytosolic), class B member 1)
- Kansl3 (KAT8 regulatory NSL complex subunit 3)
- Kctd8 (potassium channel tetramerisation domain containing 8)
- Klf5 (Kruppel-like transcription factor 5)
- Krt6a (keratin 6A)
- Ldha (lactate dehydrogenase A)
- Magee1 (MAGE family member E1)
- Mcts2 (malignant T cell amplified sequence 2)
- Mdh1 (malate dehydrogenase 1, NAD (soluble))
- Megf8 (multiple EGF-like-domains 8)
- Mrpl22 (mitochondrial ribosomal protein L22)
- Msx1 (msh homeobox 1)
- Mtch1 (mitochondrial carrier 1)
- N4bp3 (NEDD4 binding protein 3)
- Nkx2-1 (NK2 homeobox 1)
- Nyap1 (neuronal tyrosine-phosphorylated phosphoinositide 3-kinase adaptor 1)
- Oprk1 (opioid receptor, kappa 1)
- Ovgp1 (oviductal glycoprotein 1)
- P2ry1 (purinergic receptor P2Y, G-protein coupled 1)
- Pcdh17 (protocadherin 17)
- Pcmt1 (protein-L-isoaspartate (D-aspartate) O-methyltransferase 1)
- Pnisr (PNN interacting serine/arginine-rich)
- Ppp1r9a (protein phosphatase 1, regulatory subunit 9A)
- Prkaca (protein kinase, cAMP dependent, catalytic, alpha)
- Rangap1 (RAN GTPase activating protein 1)
- Rgs2 (regulator of G-protein signaling 2)
- Rtl1 (retrotransposon Gaglike 1)
- Sec14l3 (SEC14-like lipid binding 3)
- Sema3e (sema domain, immunoglobulin domain (Ig), short basic domain, secreted, (semaphorin) 3E)
- Sema4f (sema domain, immunoglobulin domain (Ig), TM domain, and short cytoplasmic domain)
- Slitrk5 (SLIT and NTRK-like family, member 5)
- Snrpn (small nuclear ribonucleoprotein N)
- Sostdc1 (sclerostin domain containing 1)
- Synpo2 (synaptopodin 2)
- Taf1a (TATA-box binding protein associated factor, RNA polymerase I, A)
- Tcaf1 (TRPM8 channel-associated factor 1)
- Tchhl1 (trichohyalin-like 1)
- Tenm2 (teneurin transmembrane protein 2)
- Th (tyrosine hydroxylase)
- Thrb (thyroid hormone receptor beta)
- Tmem130 (transmembrane protein 130)
- Tpi1 (triosephosphate isomerase 1)
- Trak2 (trafficking protein, kinesin binding 2)
- Trappc14 (trafficking protein particle complex 14)
- Trip11 (thyroid hormone receptor interactor 11)
- Tro (trophinin)
- Tspyl2 (TSPY-like 2)
- Tspyl4 (TSPY-like 4)
- Ttc14 (tetratricopeptide repeat domain 14)
- Ttc9 (tetratricopeptide repeat domain 9)
- Uchl1 (ubiquitin carboxy-terminal hydrolase L1)
- Ufsp1 (UFM1-specific peptidase 1)
- Unc13c (unc-13 homolog C)
- Vax1 (ventral anterior homeobox 1)
- Wrnip1 (Werner helicase interacting protein 1)
- Zbtb11 (zinc finger and BTB domain containing 11)
- Zcchc12 (zinc finger, CCHC domain containing 12)
- Zfhx2 (zinc finger homeobox 2)

Down-regulated or lower (580):
Abcc3, Abcc9, Abhd4, Abhd5, Acsbg2, Acsm4, Actc1, Acvrl1, Adamts4, Adamts1, Adamts7, Adamtsl1, Adamtsl3, Adamtsl4, Adap2, Adcy10, Add3, Adgre1, Adgrf5, Adgrl4, Adipor1, Aebp1, Afap1l1, Agpat5, Agps,
Ak3, Aldh1l2, Ankrd13a, Ankrd44, Ankrd66, Anxa13, Anxa4, Apbb1ip, Apcdd1, Apod, Aqp4, Arhgap25, Arhgap31, Arhgap45, Arsg, Art1, Aspa, Aspg, Atg7, Atp13a5, Atp6v0a2, Atxn7, Axl, B4galt1, Bcas1,
Bcl3, Bfsp2, Bhlhe40, Bik, Bin2, Bmi1, Bmp2k, Bmpr1a, Bnip3l, Brd7, C1qa, C1qb, C1qc, C1ql1, C3ar1, Ca2, Ca4, Ca8, Camk1, Casr, Ccdc88b, Ccng1, Cd14, Cd180, Cd19,
Cd22, Cd34, Cd48, Cd53, Cd68, Cd82, Cd84, Cd9, Cdc42ep2, Cdkn1a, Cdr2l, Cebpa, Chmp1b, Chrdl1, Cilk1, Cimip6, Cldn11, Clec7a, Cln8, Cmtm6, Cnot6l, Cntn2, Col11a1, Col20a1, Col9a3,
Csf1r, Csf2rb, Cspg4, Csrp1, Ctdsp1, Ctdsp2, Ctsa, Ctsd, Ctsh, Ctsk, Ctso, Ctss, Cux2, Cx3cr1, Cxcl13, Cxcl14, Cyfip1, Cylc1, Cyp4b1, Dab1, Dact1, Dazap2, Dcstamp, Ddhd1, Ddr1,
Desi1, Dkkl1, Dll3, Dmpk, Dock1, Dock2, Dock5, Dpy19l1, Edem2, Eef1a1, Efcab14, Efemp1, Ehd1, Emc3, Emid1, Eng, Enpp4, Enpp6, Entpd1, Epcam, Epha2, Ephx1, Erbb3, Erbin, Ermn,
Ermp1, Evi2a, F11r, Fa2h, Fam163b, Fam178b, Fam53b, Fam98a, Fbxo8, Fes, Fgd2, Fgf1, Fgfr4, Fgl2, Fign, Fli1, Fmn2, Fmnl3, Foxa3, Foxd1, Frmd4b, Frmd8, Frmpd2, Frzb, Fyb1,
Gab1, Gabrr1, Galnt10, Galnt6, Gas6, Gata3, Gatad2a, Gatm, Gjb1, Gjc3, Gltp, Gm2a, Gna15, Golm1, Gpd2, Gper1, Gpr143, Gpr15lg, Gpr17, Gpr18, Gpr37, Gpr84, Gsn, Havcr2, Hcar2,
Hck, Hcls1, Heatr4, Heg1, Hexb, Hhex, Hic1, Hmgb4, Hoxa1, Hpgd, Hpgds, Hpse, Hr, Hrct1, Hs1bp3, Hspb2, Hvcn1, Icam2, Ifnar1, Igfbp7, Igfn1, Ikzf1, Il10ra, Il12rb1, Il16,
Il1a, Il1b, Il1rap, Il21r, Il33, Il4ra, Inava, Inpp5d, Insc, Irf9, Irx5, Itgam, Itgb2, Itgb5, Itgb8, Itm2b, Itpk1, Itpripl1, Jak3, Jam3, Jchain, Kank1, Kcnj10, Kcnk15, KIAA0930,
Kif13b, Klf3, Lag3, Lamp2, Laptm5, Lcp2, Lgi3, Lgmn, Lhfpl2, Lims2, Liph, Litaf, Loxhd1, Lpcat2, Lpxn, Lrg1, Lrrc69, Lrrn1, Lsr, Ly9, Lyl1, Lyn, Lysmd3, Mael, Mafb,
Map3k20, Mapkapk2, Marchf8, Matn1, Matn4, Mboat2, Mcam, Mdfic2, Mertk, Mfsd1, Micall1, Midn, Mlana, Mlph, Mmp2, Mob3b, Mog, Mpzl1, Mrc2, Mstn, Mag, Mtdh, Mtmr10, Mtmr11, Muc2,
Myo1f, Myrf, Naalad2, Ncald, Ncf1, Nckap1, Nckap1l, Ndrg1, Necab3, Nedd1, Nek7, Nek9, Neu4, Nfam1, Nfasc, Nfix, Nhlrc2, Nkx6-2, Nkx6-3, Nlrp1a, Nos2, Cnp, Nptx1, Npw, Npy1r,
Npy4r, Nr3c1, Nr5a1, Olfml1, Olfml3, Olig1, Olig2, Opalin, Orc1, Otop2, Otud7b, P2rx4, P2ry12, P2ry13, P2ry6, Pabpc1, Pacs2, Padi2, Paqr6, Parvg, Pcdh15, Pcyt1a, Pde5a, Pde8a, Pdgfra,
Pdlim1, Pdlim2, Pebp4, Pex5l, Pgc, Pgcka1, Pglyrp1, Phldb1, Phldb3, Pik3ap1, Pik3r1, Pla2g15, Pla2g4a, Plac8l1, Plcg2, Pld1, Pld4, Plek, Plekha1, Plekha4, Plekhb1, Plekho2, Plg, Plk5, Pllp,
Plod1, Pls1, Plxdc2, Plxnb3, Pmaip1, Pop4, Ppfibp1, Prdm8, Mbp, Prkcq, Prkd3, Prps2, Prr18, Psrc1, Ptafr, Ptbp3, Ptgs1, Ptpn14, Ptpn3, Ptpn6, Ptprc, Ptpro, Pxdc1, Pmp22, Pxn,
Qki, Rab31, Rab5c, Raf1, Rapgef3, Rasgrp3, Rassf2, Rbm20, Rbm7, Dsc1, Rcsd1, Rcvrn, Rd3l, Rerg, Rgs5, Rhog, Rhoh, Rhoj, Rin2, Rnase13, Rnase4, Rnf125, Rnf13, Rnf141, Rnf144a,
Rnpepl1, Ropn1, Rps6ka1, Rtkn, Rtkn2, Runx1, S1pr5, Sall1, Sash3, Sbno2, Scarb2, Scimp, Scin, Scrg1, Sdc3, Sel1l3, Selenop, Selplg, Sema3d, Sema4d, Sla, Septin4, Serinc3, Serinc5, Setbp1,
Sfrp5, Sgcb, Sh3bp2, Sh3bp4, Sh3d19, Sh3glb1, Shc4, Shisal2a, Slain1, Slc11a1, Slc12a2, Slc17a7, Slc25a18, Slc29a3, Slc35a4, Slc38a2, Slc43a2, Slc43a3, Slc44a1, Slc52a3, Slc9a9, Slco2b1, Slco5a1, Slpi, Smim43,
Smndc1, Snorc, Snx22, Snx33, Snx5, Sowahc, Sox1, Sox10, Sp100, Spaar, Spi1, Spmap1, Spry1, Spsb1, Ssmem1, St14, Stab1, Stat6, Susd5, Syngr2, Sytl2, Tagap, Tbc1d5, Tbccd1, Tbx15,
Tbxas1, Tead4, Tent5c, Tfap2d, Tfpi, Tg, Tgfb1, Tgfbr1, Tgfbr2, Them5, Thoc5, Tigd4, Tle3, Tlr2, Tlr7, Tm7sf3, Tma16, Tmc6, Tmem119, Tmem140, Tmem144, Tmem167, Tmem176b, Tmem229a, Tmem268,
Tmem278, Tmem86a, Tmprss3, Tnfaip6, Tnfaip8l2, Tnfrsf1a, Tnni1, Tnnt1, Tnpo1, Tns3, Tor1aip1, Lcp1, Tprn, Traf4, Treml2, Trh, Trp53inp1, Trpv1, Tsc22d4, Tspan14, Tspan2, Tssk3, Ttyh2, Tyrobp, Ucn,
Ucp2, Ugt8a, Unc5b, Upk3a, Usp53, Ust, Vav1, Vcan, Vip, Vps37b, Vsir, Vtn, Vwf, Vxn, Wdfy4, Wdr76, Wnk1, Wnt10a, Wnt2, Wnt7b, Wnt8b, Wscd1, Ybx3, Zcchc24, Zfp536,
Zfp691, Zfta, Zkscan17, ZNF358, Znfx1
